# Down-regulated Insoluble Proteins In Cerebral Cortex Of 8 Wk R6/2 Mice PXD004973

Organism: Mus musculus
Source: Enrichr library HDSigDB Mouse 2021
Set type: gene signatures collected for Huntington's disease research
Resource: https://www.hdinhd.org/

Genes (12):
- Ahcyl1 (S-adenosylhomocysteine hydrolase-like 1)
- Arid4b (AT-rich interaction domain 4B)
- Igsf5 (immunoglobulin superfamily, member 5)
- Erc1 (ELKS/RAB6-interacting/CAST family member 1)
- Trh (thyrotropin releasing hormone)
- Marchf5 (membrane associated ring-CH-type finger 5)
- Camk2b (calcium/calmodulin-dependent protein kinase II, beta)
- Exph5 (exophilin 5)
- Rab33b (RAB33B, member RAS oncogene family)
- Phkb (phosphorylase kinase beta)
- Cpne9 (copine family member IX)
- Pcp4 (Purkinje cell protein 4)
